BRD-K19220233_JNK-9L_HS578T_3_h_0.37_um
Homo sapiens, Harmonizome dataset LINCS L1000 CMAP Signatures of Differentially Expressed Genes for Small Molecules

Set type: small molecule perturbation
Association: gene-small molecule associations by differential expression of gene following small molecule perturbation
Measurement: gene expression by L1000 assay

Increased expression (28):
- 1060P11.3
- ABAT (4-aminobutyrate aminotransferase)
- AKAP8L (A-kinase anchoring protein 8 like)
- APLP2 (amyloid beta precursor like protein 2)
- CEACAM6 (CEA cell adhesion molecule 6)
- COXFA4L2 (cytochrome c oxidase hypoxia associated subunit FA4L2)
- CXCL13 (C-X-C motif chemokine ligand 13)
- DSTN (destrin, actin depolymerizing factor)
- EIF5A (eukaryotic translation initiation factor 5A)
- FAM120A (family with sequence similarity 120 member A)
- FGFR2 (fibroblast growth factor receptor 2)
- FOXF1 (forkhead box F1)
- IDS (iduronate 2-sulfatase)
- IGHM (immunoglobulin heavy constant mu)
- LIMCH1 (LIM and calponin homology domains 1)
- LRBA (LPS responsive beige-like anchor protein)
- MAP7 (microtubule associated protein 7)
- NRGN (neurogranin)
- P4HB (prolyl 4-hydroxylase subunit beta)
- PLVAP (plasmalemma vesicle associated protein)
- SFTPA2 (surfactant protein A2)
- SFTPB (surfactant protein B)
- SH3BGRL (SH3 domain binding glutamate rich protein like)
- SLC1A1 (solute carrier family 1 member 1)
- TIMP3 (TIMP metallopeptidase inhibitor 3)
- TPSAB1 (tryptase alpha/beta 1)
- TPSB2 (tryptase beta 2)
- TSPAN13 (tetraspanin 13)

Decreased expression (68):
- IL1R2 (interleukin 1 receptor type 2)
- ANXA1 (annexin A1)
- TGIF1 (TGFB induced factor homeobox 1)
- DDIT4 (DNA damage inducible transcript 4)
- NFIL3 (nuclear factor, interleukin 3 regulated)
- JUN (Jun proto-oncogene, AP-1 transcription factor subunit)
- SFRP1 (secreted frizzled related protein 1)
- RGL1 (ral guanine nucleotide dissociation stimulator like 1)
- SERPINA1 (serpin family A member 1)
- BTG3 (BTG anti-proliferation factor 3)
- PTN (pleiotrophin)
- TFAP2C (transcription factor AP-2 gamma)
- MACF1 (microtubule actin crosslinking factor 1)
- PI3 (peptidase inhibitor 3)
- ARID4B (AT-rich interaction domain 4B)
- XBP1 (X-box binding protein 1)
- TFAP2A (transcription factor AP-2 alpha)
- GTPBP8 (GTP binding protein 8)
- TGFBR3 (transforming growth factor beta receptor 3)
- CXADR (CXADR cell adhesion molecule)
- KRT5 (keratin 5)
- GABRP (gamma-aminobutyric acid type A receptor subunit pi)
- IER3 (immediate early response 3)
- ARL4C (ARF like GTPase 4C)
- ID2 (inhibitor of DNA binding 2)
- CX3CR1 (C-X3-C motif chemokine receptor 1)
- SLC5A3 (solute carrier family 5 member 3)
- SLC2A3 (solute carrier family 2 member 3)
- NELL2 (neural EGFL like 2)
- PEG3 (paternally expressed 3)
- EED (embryonic ectoderm development)
- LAMA3 (laminin subunit alpha 3)
- TRIB2 (tribbles pseudokinase 2)
- KRT23 (keratin 23)
- ZNF217 (zinc finger protein 217)
- EGR2 (early growth response 2)
- ALDH1A1 (aldehyde dehydrogenase 1 family member A1)
- PEG10 (paternally expressed 10)
- SGK1 (serum/glucocorticoid regulated kinase 1)
- LDLR (low density lipoprotein receptor)
- GPNMB (glycoprotein nmb)
- GCH1 (GTP cyclohydrolase 1)
- HMOX1 (heme oxygenase 1)
- CEBPB (CCAAT enhancer binding protein beta)
- MYH10 (myosin heavy chain 10)
- SCGB2A1 (secretoglobin family 2A member 1)
- PFKFB3 (6-phosphofructo-2-kinase/fructose-2,6-biphosphatase 3)
- SCGB1D2 (secretoglobin family 1D member 2)
- PLK2 (polo like kinase 2)
- ZBTB35 (zinc finger and BTB domain containing 35)
- PDZD2 (PDZ domain containing 2)
- MAFF (MAF bZIP transcription factor F)
- KRT15 (keratin 15)
- SPP1 (secreted phosphoprotein 1)
- SOX4 (SRY-box transcription factor 4)
- SCGB2A2 (secretoglobin family 2A member 2)
- JMJD6 (jumonji domain containing 6, arginine demethylase and lysine hydroxylase)
- IER2 (immediate early response 2)
- KLF11 (KLF transcription factor 11)
- BAMBI (BMP and activin membrane bound inhibitor)
- LPIN1 (lipin 1)
- RRM2 (ribonucleotide reductase regulatory subunit M2)
- EIF5 (eukaryotic translation initiation factor 5)
- DNAJB1 (DnaJ heat shock protein family (Hsp40) member B1)
- RIN2 (Ras and Rab interactor 2)
- ADM (adrenomedullin)
- INSIG1 (insulin induced gene 1)
- NAMPT (nicotinamide phosphoribosyltransferase)
